Compound: nabumetone
Species: Homo sapiens
Database: DSigDB
Evidence: expression signature from Connectivity Map microarrays

Down in HL60 cells (1):
CYP1B1

Up in HL60 cells (1):
ABCA1

Down in MCF7 cells (1):
CYP1B1

Down in PC3 cells (3):
CYP1B1, BICC1, SERPINE1

Up in PC3 cells (1):
PTGES
